Organism: Homo sapiens
Source: Enrichr library LINCS L1000 Chem Pert
Set type: genes differentially expressed after treatment with a drug or compound
Resource: https://clue.io/

Up-regulated or higher (96):
ADH1B AGR2 AHNAK AKR1C1 AKR1C2 ANXA4 AOX1 APOD ARL6IP5 ATP9A BASP1 BLVRB BNIP3L BTG1 C1RL CAPN1 CBLB CCNG2 CFD CHAC1 CILP CXCR4 DCN DDAH2 DEPP1
ERBB4 F13A1 FAM3C FGFR2 FKBP1B FOXO4 GAA GHR GM2A GPRC5B GPX3 GRN GSN GULP1 H2BC12 HLA-DQA1 IFITM1 IGFBP2 IL1R1 IRS1 KLHL24 LTBP1 MAGED2 MTSS1 MUC1
MYO1D NEAT1 NFE2L1 NPIPB3 NUPR1 ORAI3 PBXIP1 PDCD4 PLIN1 PNRC1 PPL PRKAR2B PTN RAB40B RABAC1 RASGRP1 RNASE1 SCNN1A SELENOP SEMA4C SERPINF1 SH3BGRL SLC35E2B SLC67A1 SNCA
SOD2 SOX4 SRPX ST6GAL1 STC1 SYNE2 SYNE3 TCEAL4 TCFL5 TFPI TFPI2 TNIP1 TNS3 TSC22D3 TXNIP VAT1 VAV3 VNN1 WIPI1 YPEL5 ZNF277

Down-regulated or lower (70):
- FOSL1 (FOS like 1, AP-1 transcription factor subunit)
- H4C3 (H4 clustered histone 3)
- PGAM1 (phosphoglycerate mutase 1)
- NOP56 (NOP56 ribonucleoprotein)
- NPY (neuropeptide Y)
- MELK (maternal embryonic leucine zipper kinase)
- SNRPB (small nuclear ribonucleoprotein polypeptides B and B1)
- RPA3 (replication protein A3)
- CTPS1 (CTP synthase 1)
- MCM5 (minichromosome maintenance complex component 5)
- GLIPR1 (GLI pathogenesis related 1)
- UCHL5 (ubiquitin C-terminal hydrolase L5)
- PLK1 (polo like kinase 1)
- GINS1 (GINS complex subunit 1)
- CDC45 (cell division cycle 45)
- PCNA (proliferating cell nuclear antigen)
- MYBL2 (MYB proto-oncogene like 2)
- MCM10 (minichromosome maintenance 10 replication initiation factor)
- CCNE2 (cyclin E2)
- QDPR (quinoid dihydropteridine reductase)
- IL1RN (interleukin 1 receptor antagonist)
- CSE1L (chromosome segregation 1 like)
- ZWINT (ZW10 interacting kinetochore protein)
- S100A2 (S100 calcium binding protein A2)
- HSPA14 (heat shock protein family A (Hsp70) member 14)
- ATAD2 (ATPase family AAA domain containing 2)
- EXO1 (exonuclease 1)
- RRM2 (ribonucleotide reductase regulatory subunit M2)
- CEP55 (centrosomal protein 55)
- HSPH1 (heat shock protein family H (Hsp110) member 1)
- RANBP1 (RAN binding protein 1)
- MCM4 (minichromosome maintenance complex component 4)
- SRSF7 (serine and arginine rich splicing factor 7)
- ASF1B (anti-silencing function 1B histone chaperone)
- FEN1 (flap structure-specific endonuclease 1)
- MCM7 (minichromosome maintenance complex component 7)
- DTL (denticleless E3 ubiquitin protein ligase adapter)
- CXCL8 (C-X-C motif chemokine ligand 8)
- PHGDH (phosphoglycerate dehydrogenase)
- RFC4 (replication factor C subunit 4)
- F3 (coagulation factor III, tissue factor)
- SHCBP1 (SHC binding and spindle associated 1)
- MALL (mal, T cell differentiation protein like)
- TYMS (thymidylate synthetase)
- CDC6 (cell division cycle 6)
- UAP1 (UDP-N-acetylglucosamine pyrophosphorylase 1)
- ZDHHC6 (zDHHC palmitoyltransferase 6)
- ANPEP (alanyl aminopeptidase, membrane)
- USP1 (ubiquitin specific peptidase 1)
- HBEGF (heparin binding EGF like growth factor)
- SNAP25 (synaptosome associated protein 25)
- C1QBP (complement C1q binding protein)
- TRIP13 (thyroid hormone receptor interactor 13)
- RFC2 (replication factor C subunit 2)
- PDSS1 (decaprenyl diphosphate synthase subunit 1)
- AURKB (aurora kinase B)
- CXCL1 (C-X-C motif chemokine ligand 1)
- MMP12 (matrix metallopeptidase 12)
- CYCS (cytochrome c, somatic)
- EZH2 (enhancer of zeste 2 polycomb repressive complex 2 subunit)
- CKS2 (CDC28 protein kinase regulatory subunit 2)
- CBFB (core-binding factor subunit beta)
- BAG2 (BAG cochaperone 2)
- GINS2 (GINS complex subunit 2)
- UPP1 (uridine phosphorylase 1)
- CDC25A (cell division cycle 25A)
- EMG1 (EMG1 N1-specific pseudouridine methyltransferase)
- CEACAM1 (CEA cell adhesion molecule 1)
- DNAJC9 (DnaJ heat shock protein family (Hsp40) member C9)
- ATP1B1 (ATPase Na+/K+ transporting subunit beta 1)

Set: LJP006 MCF10A 24H-GDC-0941-10
